Organism: Homo sapiens
Source: CM4AI KOLF21J CRISPRi Gene Perturbation Atlas, Harmonizome

Up-regulated genes (287):
ABCA8 ABCG5 ACD ACKR4 ACSM5 ACTL8 ADAM33 ADGRL4 AKR1B15 ALYREF ANKRD2 ANKRD55 ANXA1 APMAP APOL1 ARHGDIB ARL5C ARSF ASIC3 ATP6V0D2 AXDND1 BCL2A1 BEX4 BHLHE41 BMP8A
BMP8B BMX C11orf87 C22orf42 C3AR1 CAB39 CARD9 CATSPER2 CBX8 CCDC9B CCNB3 CD300LF CD6 CDRT15L2 CFAP97D2 CFB CHCT1 CHI3L1 CIMAP1D CLCA2 CLDN22 CLDN7 CLEC5A CMPK2 COX20
COXFA4L3 CPO CROCC2 CRTAM CSAG2 CSMD1 CXCL13 CYB561D1 CYB5R4 DBP DGKQ DLK2 DLX3 DNAAF6 DNAJB14 DNASE2B DPP6 DPPA3 DQX1 DYNC1H1 EBF2 EDDM3A EDF1 EIF1 EOMES
EQTN EVI2A EXOC3L4 EXTL3 FAM216B FBXO47 FCRLB FHL5 FLYWCH1 FNTA FPR1 FTH1 GAD2 GATA3 GATA4 GCOM1 GH1 GLRA3 GLTP GOLGA6A GOLGA8M GPD1 GPX5 GRIK2 H1-6
HAMP HBG2 HCRTR1 HDAC8 HMGXB3 HNRNPA1 HNRNPA2B1 HNRNPK HNRNPU HSD3B7 HSPD1 HUS1B ICAM2 IFIT2 IL1RAPL1 IL2RG IL6 INSYN1 ITGB1BP2 ITIH6 IZUMO3 JAG2 KASH5 KCNE2 KCNJ1
KCNV1 KCTD20 KDELR3 KDM2A KHDC3L KIAA1210 KLHL24 KLRC1 KRT10 KXD1 LAMB3 LCN9 LCNL1 LDHAL6B LGALS2 LOC107986837 LOC124900192 LRATD1 LRCH4 LRG1 LRIT1 LRIT3 LRRC38 LRRTM4 LY6S
LY96 LYRM7 MACROH2A1 MAFF MAPKBP1 MARS2 MED30 MEIG1 MOGAT3 MUC22 MYH14 MYOCOS NANOS2 NCR3 NEUROD4 NLRP7 NLRP9 NOM1 NOTCH2NLR NPAS4 NR6A1 NRBP2 NRXN3 NSL1 NTN5
NUCLEOLIN NUDT3 OGFOD2 OPCML OR10AG1 OR2M3 OR4D1 OR52H1 OR52N2 OR5H2 OSTM1 OTOF OTOP2 OVGP1 P2RY13 PARP11 PCDH11X PCDHB12 PCDHGA9 PCDHGB4 PCGF1 PDE6B PDZRN4 PHF24 PHLDB1
PIGZ PIK3CD PIP PKD2L1 PKP1 PLA1A PPP1R14C PPP1R27 PPP1R3B PRG4 PRKG1 PROX2 PRR22 PRR27 PRRX2 PSENEN PSG8 PTGER4 PTP4A1 RACK1 RASA4 RDM1 REN RGS13 RIPPLY2
ROPN1 RP1 RPL26 RPS3A RRP12 RSRC2 RTL9 S100P SEL1L2 SEMA6A SERF1A SERTAD2 SERTM1 SF3B4 SFRP2 SIM2 SLC10A4 SLC25A41 SLC46A2 SMC2 SMCO3 SMYD1 SNRPN SPDYE16 SPEF2
SPNS3 SRGAP1 SSX3 STAG2 STMND1 TAS2R10 TAS2R13 TBC1D9 TBPL2 TCEAL4 TCP11 TEKT2 TFAP4 TGM1 TMA7B TMEM255A TMEM89 TMPRSS15 TNFSF10 TRABD2A TRIM10 TRIR TRMT10C TRPS1 TSHZ1
UBXN10 UBXN11 UGT2B7 UNC45B VRK2 WDR38 YY1 ZNF688 ZNF705A ZNRD2 ZPLD1 ZWINT

Silenced gene: DOHH
